Set: Ferulic acid_SW 1088
Species: Homo sapiens
Database: Harmonizome dataset Tahoe Therapeutics Tahoe 100M Perturbation Atlas
Description: Ferulic acid perturbation in SW 1088 cell line (Tahoe Therapeutics)
Set type: drug perturbation
Association: gene-drug perturbation associations by differential expression of gene following drug perturbation
Measurement: gene expression by RNA-seq

Increased expression (100):
- COL6A3 (collagen type VI alpha 3 chain)
- MYH9 (myosin heavy chain 9)
- HELZ (helicase with zinc finger)
- COL5A1 (collagen type V alpha 1 chain)
- SPAG9 (sperm associated antigen 9)
- ANKRD11 (ankyrin repeat domain 11)
- VEGFA (vascular endothelial growth factor A)
- LOC112694756 (uncharaterized LOC112694756)
- MACF1 (microtubule actin crosslinking factor 1)
- TNIP1 (TNFAIP3 interacting protein 1)
- GRB10 (growth factor receptor bound protein 10)
- NAV2 (neuron navigator 2)
- PLOD2 (procollagen-lysine,2-oxoglutarate 5-dioxygenase 2)
- APLP2 (amyloid beta precursor like protein 2)
- RASA2 (RAS p21 protein activator 2)
- BHLHE40 (basic helix-loop-helix family member e40)
- PLEC (plectin)
- ACSL3 (acyl-CoA synthetase long chain family member 3)
- PLOD1 (procollagen-lysine,2-oxoglutarate 5-dioxygenase 1)
- DDX17 (DEAD-box helicase 17)
- SAMD4A (sterile alpha motif domain containing 4A)
- P4HB (prolyl 4-hydroxylase subunit beta)
- RPS19 (ribosomal protein S19)
- FLNA (filamin A)
- IGFBP3 (insulin like growth factor binding protein 3)
- ITGA5 (integrin subunit alpha 5)
- ZMIZ1 (zinc finger MIZ-type containing 1)
- EEF2 (eukaryotic translation elongation factor 2)
- BACE2 (beta-secretase 2)
- COL6A2 (collagen type VI alpha 2 chain)
- FAM20C (FAM20C golgi associated secretory pathway kinase)
- SND1 (staphylococcal nuclease and tudor domain containing 1)
- SPTBN1 (spectrin beta, non-erythrocytic 1)
- RAD23B (RAD23 nucleotide excision repair protein B)
- WSB1 (WD repeat and SOCS box containing 1)
- SEPTIN9 (septin 9)
- KCMF1 (potassium channel modulatory factor 1)
- PSMD14 (proteasome 26S subunit, non-ATPase 14)
- SLC2A1 (solute carrier family 2 member 1)
- CDH13 (cadherin 13)
- F3 (coagulation factor III, tissue factor)
- AHDC1 (AT-hook DNA binding motif containing 1)
- ETS1 (ETS proto-oncogene 1, transcription factor)
- HAPSTR1 (HUWE1 associated protein modifying stress responses)
- NUDCD3 (NudC domain containing 3)
- TRPM7 (transient receptor potential cation channel subfamily M member 7)
- NCOR1 (nuclear receptor corepressor 1)
- NDRG1 (N-myc downstream regulated 1)
- UBR5 (ubiquitin protein ligase E3 component n-recognin 5)
- MKNK2 (MAPK interacting serine/threonine kinase 2)
- WDR43 (WD repeat domain 43)
- CD109 (CD109 molecule)
- VIM (vimentin)
- NR3C1 (nuclear receptor subfamily 3 group C member 1)
- KAZN (kazrin, periplakin interacting protein)
- ANXA5 (annexin A5)
- YWHAE (tyrosine 3-monooxygenase/tryptophan 5-monooxygenase activation protein epsilon)
- PRSS23 (serine protease 23)
- FEM1C (fem-1 homolog C)
- RPS3 (ribosomal protein S3)
- LOXL2 (lysyl oxidase like 2)
- MDM2 (MDM2 proto-oncogene)
- TRIO (trio Rho guanine nucleotide exchange factor)
- EIF1 (eukaryotic translation initiation factor 1)
- DDIT4 (DNA damage inducible transcript 4)
- NAMPT (nicotinamide phosphoribosyltransferase)
- ECPAS (Ecm29 proteasome adaptor and scaffold)
- SPPL3 (signal peptide peptidase like 3)
- EGFR (epidermal growth factor receptor)
- FNBP1L (formin binding protein 1 like)
- ITGA3 (integrin subunit alpha 3)
- AKAP12 (A-kinase anchoring protein 12)
- FSCN1 (fascin actin-bundling protein 1)
- HNRNPH1 (heterogeneous nuclear ribonucleoprotein H1)
- ZNF644 (zinc finger protein 644)
- SNX9 (sorting nexin 9)
- FAM13A (family with sequence similarity 13 member A)
- AGAP1 (ArfGAP with GTPase domain, ankyrin repeat and PH domain 1)
- WTAP (WT1 associated protein)
- MCTP1 (multiple C2 and transmembrane domain containing 1)
- NUP58 (nucleoporin 58)
- YBX1 (Y-box binding protein 1)
- IRF1 (interferon regulatory factor 1)
- PALM2AKAP2 (PALM2 and AKAP2 fusion)
- LAMC1 (laminin subunit gamma 1)
- L1CAM (L1 cell adhesion molecule)
- UBA6 (ubiquitin like modifier activating enzyme 6)
- UGCG (UDP-glucose ceramide glucosyltransferase)
- UBR4 (ubiquitin protein ligase E3 component n-recognin 4)
- MIS18BP1 (MIS18 binding protein 1)
- RPS17 (ribosomal protein S17)
- DTNA (dystrobrevin alpha)
- TBC1D9B (TBC1 domain family member 9B)
- TNKS (tankyrase)
- TPI1 (triosephosphate isomerase 1)
- CMIP (c-Maf inducing protein)
- RPL3 (ribosomal protein L3)
- FAR1 (fatty acyl-CoA reductase 1)
- RPL5 (ribosomal protein L5)
- EIF4A1 (eukaryotic translation initiation factor 4A1)

Decreased expression (100):
MT2A, HSP90B1, SPARC, ZC3HAV1, B2M, GAPDH, ANKRD17, IGFBP7, TRA2A, P4HA1, ELL2, SERPINE1, FTL, COL6A1, TGFBI, ZNF395, STAT1, ARL6IP1, HSPA5, ZSWIM6, STAT3, CYP1B1, TRIP12, PTPN12, PDIA4,
GOLGA4, SDC4, PSD3, MBNL1, RNF24, MAP1B, STC1, SCAF11, GFPT2, WDPCP, TPM4, CPEB4, HNRNPU, AFF4, TANK, EFNA5, TIMP1, DSTN, TNRC6B, DHX29, RPS24, TNPO1, RRBP1, TXNIP, EIF2AK3,
MAPK8, PAFAH1B1, GCC2, FNDC3B, WNT5A, CLMP, TVP23C-CDRT4, AP2B1, BTRC, POTEF, CALD1, ZBTB20, AKAP9, PNPLA8, RPS2, LEPROT, SLC4A7, PTN, PTPN1, RSRP1, MT1X, SEC31A, TMEM59, LMAN2, ATP2B1,
IFRD1, RAB31, MAML3, RB1CC1, SPRED2, LDHA, RUNX1, BASP1, EXT1, CAMTA1, TMF1, CDKAL1, TOMM7, TRPC4AP, NUCKS1, CANX, ZEB1, MLLT10, SYNRG, PRRC1, ARHGEF12, HIVEP3, ASPH, CAV1, ITGAV
